# LJP005 MCF7 24H-GSK-690693-3.33

Organism: Homo sapiens
Source: Enrichr library LINCS L1000 Chem Pert
Set type: genes differentially expressed after treatment with a drug or compound
Resource: https://clue.io/

Up-regulated or higher (27):
SFRP1, NR4A2, HOOK2, MBTPS1, NDRG1, ERBB3, SH3YL1, RPS11, SAT1, YPEL5, SCNN1A, PAPSS2, BLNK, PTGS2, RFX5, CD200, PCMTD2, LXN, KLHL24, RAB40B, MAP4K4, PNRC1, NOP53, INPP4B, CCNG2,
SEPTIN10, PKP4

Down-regulated or lower (20):
- NQO1 (NAD(P)H quinone dehydrogenase 1)
- FAH (fumarylacetoacetate hydrolase)
- FABP1 (fatty acid binding protein 1)
- ARG1 (arginase 1)
- HLA-DRA (major histocompatibility complex, class II, DR alpha)
- AGT (angiotensinogen)
- CHRNA9 (cholinergic receptor nicotinic alpha 9 subunit)
- FEN1 (flap structure-specific endonuclease 1)
- CXCL12 (C-X-C motif chemokine ligand 12)
- NFATC3 (nuclear factor of activated T cells 3)
- QKI (QKI, KH domain containing RNA binding)
- SFN (stratifin)
- SOX9 (SRY-box transcription factor 9)
- LAPTM4B (lysosomal protein transmembrane 4 beta)
- CLU (clusterin)
- SNAP25 (synaptosome associated protein 25)
- NIBAN1 (niban apoptosis regulator 1)
- SPEN (spen family transcriptional repressor)
- PPIF (peptidylprolyl isomerase F)
- LTF (lactotransferrin)
